# benzbromarone-5015

Organism: Homo sapiens
Source: Harmonizome dataset CMAP Signatures of Differentially Expressed Genes for Small Molecules
Set type: small molecule perturbation
Association: gene-small molecule associations by differential expression of gene following small molecule perturbation
Measurement: gene expression by microarray

Increased expression (99):
- ACAN (aggrecan)
- ACRV1 (acrosomal vesicle protein 1)
- ADAM8 (ADAM metallopeptidase domain 8)
- APBB2 (amyloid beta precursor protein binding family B member 2)
- AQP3 (aquaporin 3 (Gill blood group))
- ARHGEF17 (Rho guanine nucleotide exchange factor 17)
- ARHGEF18 (Rho/Rac guanine nucleotide exchange factor 18)
- ARTN (artemin)
- ASIC3 (acid sensing ion channel subunit 3)
- ATP2A3 (ATPase sarcoplasmic/endoplasmic reticulum Ca2+ transporting 3)
- BHLHE40 (basic helix-loop-helix family member e40)
- BMP8B (bone morphogenetic protein 8b)
- C10orf95 (chromosome 10 open reading frame 95)
- CASP1 (caspase 1)
- CASP10 (caspase 10)
- CD300C (CD300c molecule)
- CDIP1 (cell death inducing p53 target 1)
- CEACAM7 (CEA cell adhesion molecule 7)
- CNOT2 (CCR4-NOT transcription complex subunit 2)
- CPB2 (carboxypeptidase B2)
- EDNRA (endothelin receptor type A)
- EHBP1L1 (EH domain binding protein 1 like 1)
- EHD2 (EH domain containing 2)
- ERC2-IT1 (ERC2 intronic transcript 1)
- FKBP1B (FKBP prolyl isomerase 1B)
- GK (glycerol kinase)
- GLIPR1 (GLI pathogenesis related 1)
- GPM6A (glycoprotein M6A)
- GPRC5B (G protein-coupled receptor class C group 5 member B)
- GYG2 (glycogenin 2)
- H4C4 (H4 clustered histone 4)
- IFIT1 (interferon induced protein with tetratricopeptide repeats 1)
- IFNA14 (interferon alpha 14)
- IGF1R (insulin like growth factor 1 receptor)
- IKBKB (inhibitor of nuclear factor kappa B kinase subunit beta)
- ING1 (inhibitor of growth family member 1)
- ISG20 (interferon stimulated exonuclease gene 20)
- KCNN1 (potassium calcium-activated channel subfamily N member 1)
- KLHL25 (kelch like family member 25)
- KRT16 (keratin 16)
- LAMB4 (laminin subunit beta 4)
- LIMK2 (LIM domain kinase 2)
- LMF1 (lipase maturation factor 1)
- LOC644450
- MAPKBP1 (mitogen-activated protein kinase binding protein 1)
- MERTK (MER proto-oncogene, tyrosine kinase)
- MFGE8 (milk fat globule EGF and factor V/VIII domain containing)
- MPL (MPL proto-oncogene, thrombopoietin receptor)
- MTRF1L (mitochondrial translation release factor 1 like)
- MYL4 (myosin light chain 4)
- NDOR1 (NADPH dependent diflavin oxidoreductase 1)
- NEK11 (NIMA related kinase 11)
- NF1 (neurofibromin 1)
- NKX2-5 (NK2 homeobox 5)
- NOP16 (NOP16 nucleolar protein)
- NUPR1 (nuclear protein 1, transcriptional regulator)
- OAS1 (2'-5'-oligoadenylate synthetase 1)
- OR2W1 (olfactory receptor family 2 subfamily W member 1)
- PDGFB (platelet derived growth factor subunit B)
- PIDD1 (p53-induced death domain protein 1)
- PMEL (premelanosome protein)
- POLL (DNA polymerase lambda)
- PRB1 (proline rich protein BstNI subfamily 1)
- PTGS1 (prostaglandin-endoperoxide synthase 1)
- RAI2 (retinoic acid induced 2)
- RARG (retinoic acid receptor gamma)
- RGS10 (regulator of G protein signaling 10)
- RPS2 (ribosomal protein S2)
- RUSC2 (RUN and SH3 domain containing 2)
- S100A8 (S100 calcium binding protein A8)
- SERPINB5 (serpin family B member 5)
- SLCO1C1 (solute carrier organic anion transporter family member 1C1)
- SP140L (SP140 like nuclear body protein)
- SPACA9 (sperm acrosome associated 9)
- SPAM1 (sperm adhesion molecule 1)
- SPON1 (spondin 1)
- SRC (SRC proto-oncogene, non-receptor tyrosine kinase)
- SSH3 (slingshot protein phosphatase 3)
- STC1 (stanniocalcin 1)
- TAB1 (TGF-beta activated kinase 1 (MAP3K7) binding protein 1)
- TDRD12 (tudor domain containing 12)
- TG (thyroglobulin)
- THAP3 (THAP domain containing 3)
- THRB (thyroid hormone receptor beta)
- TLR5 (toll like receptor 5)
- TM4SF5 (transmembrane 4 L six family member 5)
- TMC6 (transmembrane channel like 6)
- TNFRSF25 (TNF receptor superfamily member 25)
- TTLL3 (tubulin tyrosine ligase like 3)
- UBOX5 (U-box domain containing 5)
- VASH2 (vasohibin 2)
- VIPR1 (vasoactive intestinal peptide receptor 1)
- VPS37A (VPS37A subunit of ESCRT-I)
- VPS9D1 (VPS9 domain containing 1)
- XPNPEP1 (X-prolyl aminopeptidase 1)
- YIPF4 (Yip1 domain family member 4)
- ZFP36L2 (ZFP36 like 2 zinc finger CCCH-type)
- ZMAT5 (zinc finger matrin-type 5)
- ZSWIM1 (zinc finger SWIM-type containing 1)

Decreased expression (98):
- TMEM209 (transmembrane protein 209)
- CDK3 (cyclin dependent kinase 3)
- CORO7 (coronin 7)
- C9orf40 (chromosome 9 open reading frame 40)
- LAMB3 (laminin subunit beta 3)
- GLB1L2 (galactosidase beta 1 like 2)
- NPIPB3 (nuclear pore complex interacting protein family member B3)
- CIDEC (cell death inducing DFFA like effector c)
- POMT2 (protein O-mannosyltransferase 2)
- HCFC1 (host cell factor C1)
- FBXW7 (F-box and WD repeat domain containing 7)
- ZNF350 (zinc finger protein 350)
- ZNF205 (zinc finger protein 205)
- TMC7 (transmembrane channel like 7)
- ADGRE5 (adhesion G protein-coupled receptor E5)
- ITGA3 (integrin subunit alpha 3)
- SRPX (sushi repeat containing protein X-linked)
- TWF2 (twinfilin actin binding protein 2)
- PCDHA6 (protocadherin alpha 6)
- RNASEL (ribonuclease L)
- PTPRE (protein tyrosine phosphatase receptor type E)
- KIAA0319L (KIAA0319 like)
- CRYBB2P1 (crystallin beta B2 pseudogene 1)
- MPP3 (MAGUK p55 scaffold protein 3)
- BGLAP (bone gamma-carboxyglutamate protein)
- TMEM242 (transmembrane protein 242)
- KCNN2 (potassium calcium-activated channel subfamily N member 2)
- ZNF862 (zinc finger protein 862)
- PIP4K2B (phosphatidylinositol-5-phosphate 4-kinase type 2 beta)
- IRX4 (iroquois homeobox 4)
- ORAI3 (ORAI calcium release-activated calcium modulator 3)
- MMP2 (matrix metallopeptidase 2)
- EN2 (engrailed homeobox 2)
- CD302 (CD302 molecule)
- TUBA4B (tubulin alpha 4b)
- ANKFY1 (ankyrin repeat and FYVE domain containing 1)
- S100A4 (S100 calcium binding protein A4)
- DSCAM (DS cell adhesion molecule)
- SREK1IP1 (SREK1 interacting protein 1)
- GNG3 (G protein subunit gamma 3)
- HSPA1L (heat shock protein family A (Hsp70) member 1 like)
- PHC1 (polyhomeotic homolog 1)
- B3GNT3 (UDP-GlcNAc:betaGal beta-1,3-N-acetylglucosaminyltransferase 3)
- FAM169A (family with sequence similarity 169 member A)
- MVP (major vault protein)
- RAB3A (RAB3A, member RAS oncogene family)
- IRAK4 (interleukin 1 receptor associated kinase 4)
- CPTP (ceramide-1-phosphate transfer protein)
- PRKCE (protein kinase C epsilon)
- SCGB2A2 (secretoglobin family 2A member 2)
- IPO8 (importin 8)
- CPEB3 (cytoplasmic polyadenylation element binding protein 3)
- DYSF (dysferlin)
- CDADC1 (cytidine and dCMP deaminase domain containing 1)
- RPAP1 (RNA polymerase II associated protein 1)
- ZNF35 (zinc finger protein 35)
- ARHGDIG (Rho GDP dissociation inhibitor gamma)
- CDON (cell adhesion associated, oncogene regulated)
- UBQLN4 (ubiquilin 4)
- A4GALT (alpha 1,4-galactosyltransferase (P1PK blood group))
- WDR19 (WD repeat domain 19)
- TCTN2 (tectonic family member 2)
- CCDC68 (coiled-coil domain containing 68)
- ZSCAN26 (zinc finger and SCAN domain containing 26)
- RAB3IL1 (RAB3A interacting protein like 1)
- WDCP (WD repeat and coiled coil containing)
- ERN2 (endoplasmic reticulum to nucleus signaling 2)
- SLC35C1 (solute carrier family 35 member C1)
- MBOAT2 (membrane bound glycerophospholipid O-acyltransferase 2)
- ACSL4 (acyl-CoA synthetase long chain family member 4)
- ZBTB6 (zinc finger and BTB domain containing 6)
- ZNF551 (zinc finger protein 551)
- ARSB (arylsulfatase B)
- QSER1 (glutamine and serine rich 1)
- GPRIN2 (G protein regulated inducer of neurite outgrowth 2)
- VPS50 (VPS50 subunit of EARP/GARPII complex)
- ARRB1 (arrestin beta 1)
- MEFV (MEFV innate immunity regulator, pyrin)
- CTDP1 (CTD phosphatase 1)
- WFDC2 (WAP four-disulfide core domain 2)
- RAB11FIP5 (RAB11 family interacting protein 5)
- TMEM45A (transmembrane protein 45A)
- ENO2 (enolase 2)
- PLEKHO1 (pleckstrin homology domain containing O1)
- DNAJB2 (DnaJ heat shock protein family (Hsp40) member B2)
- KANSL1L (KAT8 regulatory NSL complex subunit 1 like)
- SOX3 (SRY-box transcription factor 3)
- MFSD12 (major facilitator superfamily domain containing 12)
- OSGEPL1 (O-sialoglycoprotein endopeptidase like 1)
- TRPM4 (transient receptor potential cation channel subfamily M member 4)
- RAB30 (RAB30, member RAS oncogene family)
- NXPE3 (neurexophilin and PC-esterase domain family member 3)
- TRIM21 (tripartite motif containing 21)
- STIM1 (stromal interaction molecule 1)
- VGF (VGF nerve growth factor inducible)
- SPINK5 (serine peptidase inhibitor Kazal type 5)
- INPP1 (inositol polyphosphate-1-phosphatase)
- NME5 (NME/NM23 family member 5)
